Organism: Homo sapiens
Source: Enrichr library HDSigDB Human 2021
Set type: gene signatures collected for Huntington's disease research
Resource: https://www.hdinhd.org/

Genes (50):
- ACTN2 (actinin alpha 2)
- ADGRF2P (adhesion G protein-coupled receptor F2, pseudogene)
- AGL (amylo-alpha-1,6-glucosidase and 4-alpha-glucanotransferase)
- ARHGEF40 (Rho guanine nucleotide exchange factor 40)
- CABIN1 (calcineurin binding protein 1)
- CHRFAM7A (CHRNA7 (exons 5-10) and FAM7A (exons A-E) fusion)
- CHRNA7 (cholinergic receptor nicotinic alpha 7 subunit)
- CPT1A (carnitine palmitoyltransferase 1A)
- DDX46 (DEAD-box helicase 46)
- DGKI (diacylglycerol kinase iota)
- DHX38 (DEAH-box helicase 38)
- DLG5 (discs large MAGUK scaffold protein 5)
- DPP9 (dipeptidyl peptidase 9)
- EFTUD2 (elongation factor Tu GTP binding domain containing 2)
- EPS15L1 (epidermal growth factor receptor pathway substrate 15 like 1)
- GIT1 (GIT ArfGAP 1)
- GNPAT (glyceronephosphate O-acyltransferase)
- GRK2 (G protein-coupled receptor kinase 2)
- HAMP (hepcidin antimicrobial peptide)
- HCN2 (hyperpolarization activated cyclic nucleotide gated potassium and sodium channel 2)
- IQGAP3 (IQ motif containing GTPase activating protein 3)
- ITGA3 (integrin subunit alpha 3)
- LRRC8D (leucine rich repeat containing 8 VRAC subunit D)
- MGAT5B (alpha-1,6-mannosylglycoprotein 6-beta-N-acetylglucosaminyltransferase B)
- MSH3 (mutS homolog 3)
- MTBP (MDM2 binding protein)
- MTHFD1L (methylenetetrahydrofolate dehydrogenase (NADP+ dependent) 1 like)
- MYBBP1A (MYB binding protein 1a)
- NEDD4L (NEDD4 like E3 ubiquitin protein ligase)
- NFKB2 (nuclear factor kappa B subunit 2)
- NLRP1 (NLR family pyrin domain containing 1)
- NUP107 (nucleoporin 107)
- PAXIP1 (PAX interacting protein 1)
- PDE8A (phosphodiesterase 8A)
- PDXDC1 (pyridoxal dependent decarboxylase domain containing 1)
- PDXDC2P (pyridoxal dependent decarboxylase domain containing 2, pseudogene)
- PHC1 (polyhomeotic homolog 1)
- PRRT4 (proline rich transmembrane protein 4)
- PWP2 (PWP2 small subunit processome component)
- R3HDM1 (R3H domain containing 1)
- RAB3IP (RAB3A interacting protein)
- RBM33 (RNA binding motif protein 33)
- RPS6KA1 (ribosomal protein S6 kinase A1)
- SCARB1 (scavenger receptor class B member 1)
- SEZ6L2 (seizure related 6 homolog like 2)
- SLC30A6 (solute carrier family 30 member 6)
- SNRNP40 (small nuclear ribonucleoprotein U5 subunit 40)
- TTC7B (tetratricopeptide repeat domain 7B)
- UBA1 (ubiquitin like modifier activating enzyme 1)
- WDR35 (WD repeat domain 35)

Gene list: HD-specific Set Of Genes (Cluster 6) PMID28499347
Study: PMID:28499347
